GSE94849 1 V 0 PINOMETOSTAT HUMAN
Homo sapiens, Enrichr library RummaGEO DrugPerturbations 2025

Study: GSE94849
Set type: genes differentially expressed after treatment with a drug or compound
Resource: https://rummageo.com/

Up-regulated or higher (840):
LHFPL6, NMNAT3, CD5, SYCP2, STX11, POM121, UBAP2, POU4F1, SLC44A3, CACNA1E, GLIS3, MCTP1, ST3GAL5, SPRY2, OR52K2, LYST, WDFY3, GPRC5C, RHOXF2B, TP53INP1, SLC25A27, SOX13, AREG, EPB41L3, LIPG,
KCNH7, PIEZO2, CHSY3, CA12, GRIK1, DOCK5, EN2, PAPOLB, RECK, CSF2RB, TSPAN15, WDR11, NFKBIZ, RTL5, BHLHE22, SYDE2, SDK1, SIK3, NHSL3, SEPTIN8, PPP1R1A, HAAO, H1-0, KIAA1217, CD84,
P2RY1, FNIP2, SLC25A37, TENT5A, TLR6, STYXL2, PRSS21, FCRL5, FAM135B, PTPRH, MAFG, SLC36A1, ARRB2, SLC7A11, SOFU1, PTPN12, POPDC3, LTBP1, GSAP, GAL3ST3, HIVEP3, SLC35F3, CD163L1, EPN2, SH3PXD2B,
CD82, CD244, NUTM2G, VWA5A, OR10A4, IL12A, PLEK, SMARCD3, SPECC1, TNFAIP2, BRCA2, SIRPB1, ITLN1, ARRB1, ANO5, KRT23, PCCA, CTBP2, IGSF6, ARFGEF3, OTULINL, TRAF3, ZNF385A, MAP10, TCF7L2,
KIF21A, COL4A5, POSTN, CD276, TBX3, PDGFC, P2RY2, SLC9A9, PRKCA, DHRS3, ITGA2, WWC1, FCGR2A, TRIM36, RHOB, LHCGR, TUFT1, AXL, PZP, CLMN, IMPG2, SIRPA, OLIG2, CSF1R, WDR17,
DST, OSTN, KLF11, SEMA7A, ITGA11, DGKG, PHACTR3, ERBB3, STARD8, ABCA10, JMY, ATOSB, TTLL7, HNRNPLL, SYT17, PDE7B, NBEA, SPDYE16, SH3RF1, FOXF2, WT1, NPBWR1, RFLNB, SKI, PIK3CB,
DSE, RANBP17, CNTLN, ELOVL7, ZBTB16, NAIP, PPFIBP2, ITGAM, ABCA5, HMCN1, LFNG, COL22A1, FHDC1, GPR35, ASCL2, RASSF4, SYT15B, KRIT1, IGF2BP1, MTSS1, MBOAT2, ADGRG5, GATA6, BRPF3, NLRP12,
NIBAN2, SLC22A5, ADGRE2, ENTPD1, PTPN13, ENC1, GALNT11, FAM151A, LAMA2, KLF7, C1D, HAVCR2, MBD5, GSC, ZNF618, ZNF827, OVCH1, ARK2C, TNFRSF21, CLCC1, MTUS1, FNDC3B, ARID3B, AIM2, DHX57,
NKD1, FGFR2, KCNS1, SEMA3A, PIGO, KIF20B, PDGFRL, HAL, ABCA1, SATB2, LYPD8, DTNA, WWC2, PTGS2, VWDE, CNKSR2, DYNC1I1, ABCD1, SYNE3, GP6, MB21D2, FOSL2, VASH1, NBPF6, JDP2,
OSBPL1A, SHE, HOMER1, MIPOL1, AKR1E2, FHIP1A, USP15, RYK, ADGRG1, MED12L, NAXD, STX3, CFP, SLCO3A1, SULF2, CD300H, CD109, LILRB1, NME8, GPR158, PRDM5, GK5, SH2D2A, OGDHL, NAV3,
CTNND1, LPO, RGPD5, HHLA2, CTSH, CFHR1, PCDHA6, NHS, PARD6G, SLITRK6, RHOBTB2, MGAM2, JAKMIP2, CCDC175, ZNF516, HSPG2, MLC1, TNNT1, VWA1, BEX4, TBC1D3I, GLIPR1L1, MAGI3, PLBD2, SLC9D1,
CDK14, ARHGEF40, FCN1, FAM13A, CNTNAP3B, ANTXR2, GLOD5, TXNRD3, SLC25A13, KCNN2, TRPA1, DCHS1, GRAMD1B, PLEKHA1, LPAR1, CCDC169, ZNF544, TGM5, SPATS2L, ZNF536, SLC8A1, KCNQ3, SERPINA6, SRGAP1, ADAMTS3,
ITSN1, PTGFR, CXCL12, GRIA4, ADAMTS5, CDON, IRF8, NLGN3, NRG1, DLX4, NUDT12, MICAL2, ULK2, ZNF804A, NKX3-2, CHEK2, SULT1B1, IRAK3, FRY, PCSK6, WWP1, GRIA3, FCHO2, TMEM132E, KCNH4,
GRAMD2B, FTCDNL1, OR1A1, PARVB, TNS3, NFAT5, ITGAV, CD1D, MAP4K3, PYGL, PDE6C, BMP7, SPINK9, NRN1, ATP8A2, HSD3B7, RARA, GPX3, CERS1, CCND1, FKBP14, OR2L2, MAML3, TRERF1, ITGA7,
TBL1X, KCNN3, NIBAN1, ABCG1, RGL4, CDK15, TVP23C-CDRT4, GDA, PGA5, ST3GAL4, LACC1, CNTNAP2, KLHL1, MTX3, DYNC2H1, BAIAP2, CNBD1, HOXB5, MOCS1, ACVR1, ADGRA3, PODXL2, PLPP1, EMILIN2, RPS6KA2,
CISH, MAB21L1, MS4A4E, FAT1, HOXC11, TNS1, ALS2, GALNT3, RAB11FIP1, DAGLA, CDYL2, AGPAT3, BEX3, MSRB3, RALGAPA2, FER, TMEM273, HSPA4L, AKT3, RASAL2, SPATA31G1, NBPF14, MAST4, CYB5R2, STAC,
ASPNAT, LYVE1, RALGPS2, DHX32, THBS1, LMLN, KIRREL3, GDPD5, MUC3B, PON2, TBC1D12, ATP6V0A1, FAM135A, C3, NRP1, SCN4B, ADCY1, EXOC6B, ARHGEF11, ITGB8, AMPD3, DUSP9, PTPRB, SCARA3, UGGT2,
S100A3, TANC2, ABCA6, N4BP2L2, TIRAP, SPATA13, MACROH2A2, FMNL2, TBC1D2B, NXF3, PTGER4, HIP1, RAB11FIP5, GCNT2, DKK2, ESRP2, CROT, RASGRP4, ANPEP, DDI1, AHNAK, FNBP1L, PECAM1, TTC39B, KRT78,
PLXND1, THNSL2, RPP25, PCDHB16, TLDC2, GULP1, PNMA5, DOCK4, SNX20, SEMA6B, TPBG, ZNF311, SEMA3C, KLHL29, TMTC1, POU2F2, CORO2A, SLC39A11, INKA2, SLIT3, ITGB5, GP1BA, SPI1, TESC, CD6,
NEDD9, ECHDC2, C1GALT1C1L, GPHN, CCN3, MGLL, VDR, SIPA1L2, RET, FCRL3, VSIR, BMP2, CEBPA, MARK1, LDHD, KCNC4, TNIK, UACA, TSHZ3, FYB1, IRAK2, SCO2, SLC5A4, SPNS1, NEUROG3,
DUSP4, PHETA1, PSTPIP2, ALDH1A2, MSRA, NCOA1, CPEB4, IL18R1, FARP1, FRK, NKAIN3, SERTM2, PGAP1, MRGPRE, KLF6, CAMK1, STING1, IGF1R, HS6ST1, PLEKHA5, BIN2, TWIST2, PPP1R14C, RORA, JPH1,
TPSD1, RASGEF1B, ADAM32, LRRC74A, KCNE1, SLC38A6, AFDN, TNFRSF10C, ARHGAP26, TRPM4, NDRG2, SBF2, FAM124A, STXBP5, BMX, ACE, TMTC2, UPK1B, CRPPA, VPS37C, GLRB, WNT6, TRPC1, SLC47A1, TFPI,
NEDD4, SHTN1, BACE2, COLQ, RASGRP3, FOXA1, HOXC8, ZNF532, DMXL2, PLAC8, FMN1, KCTD3, CCL3, MATN2, MPZ, ASTN2, PLCB1, NCALD, TTC8, HGSNAT, CACNA1C, UPP1, DAPK1, LTBR, RHOD,
KCNE4, TP53I11, ADCY6, CKAP4, MRC2, AOAH, CXCL3, SEPTIN10, EEIG1, ASPH, DYNLT5, ACVRL1, ST3GAL6, EVI5, GSTO2, IL6ST, RHEX, CLEC7A, ANK3, RBM11, IPCEF1, SORL1, DOK2, PKP2, GFI1,
JHY, ADGRL2, KIF5C, LRRC4, INHBA, PDXK, GPR15, CDK20, TRAT1, NLRP3, DNAH14, SIRPB2, TMEM98, RND3, ENPEP, YTHDC2, RNASET2, CYP26B1, C10orf90, ITGAX, RASGRF1, SHH, CDCP1, SLFN12L, DPYD,
LRRK2, SLC24A3, THEM4, ANO4, MTMR11, ITGA3, IRS2, NAALAD2, ZNF367, INPP4B, ANGPT4, AAK1, MCIDAS, FMO4, NRROS, LRMDA, FRMD6, TTC7B, GREP1, LAMB3, CMIP, MS4A14, ATP7B, ACVR2A, PNPLA1,
HCK, PVR, SUSD1, NEUROG1, ANKRD6, PPDPFL, CACNA2D1, RALGAPA1, OR5AN1, IL10RA, IGF2BP3, MATK, CCDC125, TYRO3, SLC45A3, MERTK, CBLIF, EHF, ADAP2, MAP3K21, KCNK5, ABCC4, IGSF9B, ADORA2B, PFKFB2,
EBI3, SPIRE1, FBXL13, RTN4RL2, SEPSECS, ADAM28, S100Z, ANKRD44, PCNX1, TENM1, CLEC12B, ADGRA2, BCAR1, B3GNT8, SYT7, EPB41L4A, CR1, PLXNA1, TMEM71, CHST2, SLC16A3, OVOL1, TET2, SLC16A10, MYO1D,
CCIN, CDHR1, FYN, PLAUR, CLEC4D, TMEM37, KIAA1671, BCO2, NMS, LRP12, CFAP20DC, PRDM6, MEFV, UGT1A6, ITGA1, TRIB1, HNMT, ZIC2, SAMD12, SSH1, FCAR, HEYL, TIPARP, NTRK3, DNAJA4,
NACC2, CEMIP, GFOD1, STON2, BBOX1, NAB1, TMOD2, PLXDC2, JAG1, TAF4B, NEB, OR10H1, PTPRU, FGR, COL6A3, P2RY6, TSPAN5, MYO1E, SLC10A1, PRDM11, PRTN3, RADX, ANXA8L1, ARHGAP10, ALDH3B1,
NPEPPS, PDZD2, FCGR2B, EGLN3, SMAD6, PRICKLE1, BAMBI, LMNA, ONECUT2, IGSF10, FAM241A, BIVM, ZG16B, CD300LF, ST14, GPC5, TMEM158, TMEM163, GRIK5, CFAP70, MGAM, SETBP1, WDFY2, GATA2, PLD3,
SMPDL3A, ARID3A, ZNF175, SMIM9, SLC37A2, PCNX2, NABP1, MTARC1, ADGRG6, CYP2B6, PIKFYVE, RUSC2, BMF, ASAP1, MFSD2A, CSGALNACT1, TLR2, SASH1, NR2F2, CTTNBP2, ATP11A, CCDC30, GRB10, SLC1A3, PRKCSH,
SH3BP2, BLID, HPCAL4, MAGEB17, NCKAP5, SMYD3, RPS6KC1, SIGLEC6, PLA2G4A, TBX2, RORB, PEG10, KCNK6, PRKCD, PBX1, OR4F17, F5, RBM47, EPS8, LYPD6B, ATXN1, CACNA2D3, ITPRIPL2, WNT2B, FLVCR2,
ITK, ADRA1B, CHI3L1, CA2, TGFBR3, ZNF445, LOXL4, CAPN2, GPR171, SLC44A5, SFMBT2, DLG5, FGF13, SPIN3, NIPSNAP3B

Down-regulated or lower (156):
ABHD15, ABHD17B, ADAM23, ADPRM, AKR1A1, ANKLE1, APOLD1, ARHGEF12, ARID5B, ARL11, ARPP21, ATL1, ATM, ATRNL1, BACH2, BCAR3, BCAS4, BLK, BTG3, BTN2A2, BTN3A3, CAAP1, CAMK2D, CARHSP1, CCM2,
CD19, CD22, CDCA7, CDKN1B, CDKN2A, CHI3L2, CHST15, CIAO1, CLEC2D, COL19A1, CRYBG3, CUL1, DCAF16, DIPK1A, DNTTIP2, DYRK3, EBF1, EIPR1, EPB41L2, FNBP1, FOCAD, FPGS, GALNT2, GSDME, GTF3C5,
H4C15, HACD4, HLA-DMA, HLA-DOA, HLA-F, HOXA9, IARS1, IFNLR1, IP6K2, IRAG2, ITPRIPL1, JMJD1C, LCK, LCN8, LDLRAP1, LEF1, LGALS3BP, LRIG1, LRRC23, MAGOHB, MEIS1, MGA, MID1IP1, MMP12, MOB3C,
MOGS, MTCL1, MYB, MYO18B, MYO6, NDRG4, NDUFV1, NGFR, NOA1, NOG, NUSAP1, OAS2, PAX5, PCDH10, PCDH9, PCGF6, PDE4DIP, PER3, PHF14, PIGU, PKDREJ, PLCH1, PLXNC1, POLR1E, PPARA,
PPM1K, PPP1R10, PPP3CC, PRKCE, PRKCQ, PXK, QRSL1, RAPGEF5, RFTN1, RHOBTB3, RHOH, RIMKLB, RIOX2, RNF220, RUSF1, SATB1, SCAF11, SCN3A, SENP6, SEPTIN9, SIDT1, SLC25A29, SLC4A7, SNRPN, SOX4,
SPIB, SRPK2, SUPT3H, TAPBPL, TAPT1, TCF12, TCF7L2, TCL1A, TLE1, TRAF5, TRIM6-TRIM34, TSPAN13, TTF1, TTLL1, USP6NL, UTS2R, WDR74, WWC3, ZCCHC7, ZDBF2, ZNF253, ZNF254, ZNF273, ZNF277, ZNF43,
ZNF441, ZNF607, ZNF737, ZNF800, ZNF813, ZNF880
